PDCD10 KD human GSE54095 sample 3040
Homo sapiens, Enrichr library Gene Perturbations from GEO

Study: GSE54095
Set type: genes differentially expressed after knockdown, knockout, mutation or overexpression of the named gene
Resource: http://www.ncbi.nlm.nih.gov/geo/

Up-regulated or higher (299):
ARHGEF28, BARD1, PRKAA2, OR2A1, MME, HSD17B2, SPDYE3, PPP1R13B, SLK, FBP1, TGFA, SLX1A, AKTIP, SCARNA10, OGFRL1, MCM10, ASPM, EPN3, UBE2T, CALCRL, OR4D9, SYTL4, UCP2, DLEU2, NIPAL3,
SAMD9, H4C2, FLVCR1, EXOC6, IDH1, ANKRD36B, TEK, NHERF2, SQLE, GPAT3, HIPK3, LDLR, SNORD52, H3C12, WSB1, NEDD4L, RNASE1, PRELP, H2AC4, H2AC14, MPHOSPH9, MLKL, LOC728323, ANKRD36C, DIPK2A,
UACA, KNL1, MTFP1, H2AC12, RESF1, ALS2CL, TTK, BMX, SNORA1, IGFBP6, SERPINE2, POT1, EPAS1, EPB41L4A, MPZL2, MRE11, SCD, LOC389607, SYNE3, TM4SF18, FIGNL1, ECT2, NOS3, ADGRG6, H3C1,
AOPEP, NUSAP1, AQP7, P2RY2, ABI3BP, SYNE2, MVK, SNORD22, GPRC5B, NPC1, ZDHHC13, ANXA3, SERTAD2, GAS5, ELAPOR2, WDR76, CYP51A1, TMEM229B, SNORA23, BCKDHA, SEMA3A, NEK2, ITGB4, MANEA, DPP4,
AIF1L, CLIC2, LGALS3, MSMO1, VSIR, APOL3, NTN4, CLIP4, TMEM50B, TOP2A, FIG4, IGFBP5, E2F8, FADS1, FAM111B, WARS2, RAPGEF4, MBIP, PBK, MTFR2, KRABD5, ABI3, SLC20A2, CKAP2, STARD4,
LINC00472, LMO7, CDC25B, B4GALT5, ITGA3, IFITM1, HMGCR, SLC8B1, HEG1, DDIT4L, PODXL, PPP1R14A, COL4A6, PTGER4, H2BC14, SNORA68, HSPA12B, INSIG1, PRICKLE1, H3C7, GINS1, TCF19, HSPE1, ITM2A, STK17B,
TXNIP, ABCC3, TCN2, SNAPC1, GCKR, ITGA6, BAIAP2L1, SNORD25, RNU5B-1, CIDEC, LTF, PDP1, CD34, H4C14, TEAD4, PRIM1, BUB1, NID1, C18orf54, H4C3, TENM3, CHURC1, INPP4B, CLK1, H4C15,
TBC1D2, NAGA, VRK1, MEIS2, SMC4, ACSL5, KIF11, DHCR24, GSDMC, PDE2A, MALL, AQP1, TRMT11, THUMPD3-AS1, ACAT2, EZR, MAP3K5, RMRP, H4C12, DICER1, RNU5D-1, PROS1, EMP2, RNU1-28P, LPCAT1,
CRP, SNORA20, LIMS2, CEP55, SNORD82, LAMP3, ABLIM1, GCOM1, PIR, APOL1, SNORA64, MYEOV, KIFC1, SNORD45B, KLF2, TNFSF10, CIT, ALDH1A1, PLCD3, ITPR3, KIF23, ZNF438, ZNF706, AKR1C1, SERPINB1,
ERCC6L, RNU2-1, TNFSF18, LSS, SEMA3F, LOC285847, SNORD8, KITLG, SPRY1, SLC16A13, SPATA20, SEMA4B, NDRG1, LRRC32, ARHGAP11A, CREBRF, USP53, KLF11, PLK4, FDFT1, GPR162, NUF2, FADS2, MKI67, FASN,
MELK, MYORG, ADAMTSL1, ARRDC1, UBA7, CEACAM1, ADAMTS1, TNFSF4, ERVMER34-1, BBS10, CDA, HMGB2, H4C4, MTHFR, CCDC69, FAM107A, COL8A1, ALDH3A2, SLCO2A1, CCDC190, GALNT12, ZNF185, UGCG, ADGRL2, DHFR,
LINC02877, RHOF, ANTXR1, VWF, SULF2, DHCR7, PTK2B, RAD51AP1, LYPD5, ACACA, PARD6A, EDIL3, DEPDC1, CCM2L, TLR4, ANKRD28, SREBF2, HPS3, SMC6, KLF13, MVD, IL3RA, FAM167B, NT5E

Down-regulated or lower (301):
ABCA8 ACKR1 ACTA2 ADCY10P1 ADD3 ADGRA3 AEBP1 AFG3L2 AK5 AMIGO2 ANG ANGPT2 ANTXR2 APBA2 API5 APLP2 APOD ARMC9 ARMCX2 ART4 ATP13A3 B4GALT6 BGN BIRC2 BMP2
BMPR1A C12orf75 CABLES1 CACNG7 CADM3 CAP2 CARD6 CCDC80 CCNA1 CCND2 CCNYL1 CD276 CDH11 CDH2 CERK CERS6 CFH CHST1 CLCN4 CLMP CMBL CNPY1 CNTN3 CNTNAP3 COL4A1
COL4A2 COL5A2 COLEC12 COLGALT1 CRYL1 CSGALNACT1 CTSC CTSK CXADR CXCL16 CXCL6 CXCL8 CXCR4 CYFIP2 CYP4Z1 CYTL1 DCAF13 DCBLD1 DCBLD2 DCPH1 DCUN1D5 DKK3 DNAPTP3 DOK5 DPCD
DRAM1 DSE DUSP6 DYNLT1 EFNB2 EI24 ELL2 ELMOD1 ENC1 ENDOD1 EPHB2 EPHX4 ERV3-1 EXTL2 F2RL1 F2RL2 FABP4 FABP5P3 FAM32A FBLN5 FBN2 FGD4 FLRT2 FN1 FNDC3A
FNDC3B FRMD5 FST FSTL3 GABBR2 GALC GALNT2 GDF15 GJA1 GJA5 GK GLRX GOLGA6B GOLM1 GPR37 GPR39 H2BC12 HEY2 HIF1A HMCN1 HNRNPH2 HPSE ID2 IDS IGFBP7
IL1R1 IL33R ITGA2 ITGAV ITGB3 ITM2C ITPR2 JAG1 JAZF1 KCNAB1 KCNJ2 KCTD20 KDM5B KIT KLHL13 KLHL5 KLRC4-KLRK1 KLRG1 KRT7 LAPTM4B LARGE1 LIFR LIPG LOC100996333 LOC400590
LOC653653 LPXN LRRC17 LTBP1 LTBP2 LTBP3 MAGED2 MAP1B MCFD2 ME2 MFSD2A MGARP MGC72080 MGP MICAL2 MIR196A2 MIR26A2 MLLT11 MMD MMP10 MMP16 MPP4 MRAP2 MRC2 MRPS24
MSL3B MYO1B NABP2 NDST1 NFATC4 NHSL1 NLGN1 NR5A2 NRCAM NREP NRG1 NSG1 NT5DC2 NUDT4 OCLN OR3A1 P4HA1 PAK1 PANX1 PCTP PDCD10 PDGFRL PDIA3 PDIA3P1 PEG10
PFKFB3 PFN2 PIEZO2 PLOD2 PLPP4 PLTP PLXNA4 PMEPA1 POSTN PRCP PRDM1 PRND PRRX1 PSMD13 PSTPIP2 PTGS1 PTK7 PTP4A1 PTPRD PTPRS PTX3 PXDN RAB31 RAB3B RAB3IP
RASSF2 RASSF3 RFLNA RGL1 RGS5 RHOBTB3 RNF121 RNPC3 ROBO1 RORA RUNX1T1 SAT1 SCARB2 SEC24D SELE SERPIND1 SHC3 SHISA2 SHISA3 SINHCAF SLC18B1 SLC25A5 SLC40A1 SLC43A2 SLC7A2
SLC9A7 SLFN5 SMO SNCA SNORD105 SNORD116-13 SNORD116-27 SNORD116-4 SNORD58A SNTB2 SPARC SPHK1 SPRING1 SRPX2 ST6GAL1 STC1 STC2 SUGT1P1 SULT1E1 SYT11 TAF13 TAGLN TFPI2 TFRC TGFBI
TIGAR TLE2 TMEFF1 TMEM156 TMEM217 TMEM35A TMEM45A TNFRSF10D TPM2 TSPAN13 TSPYL2 TUBA1A TUBB2A TWSG1 UCHL1 UGDH VCAM1 VCAN VEPH1 WSB2 YES1 YIPF5 ZNF146 ZNF175 ZNF462
ZNF702P
